Rimonabant_A-427
Homo sapiens, Harmonizome dataset Tahoe Therapeutics Tahoe 100M Perturbation Atlas

Rimonabant perturbation in A-427 cell line (Tahoe Therapeutics)

Set type: drug perturbation
Association: gene-drug perturbation associations by differential expression of gene following drug perturbation
Measurement: gene expression by RNA-seq

Increased expression (100):
PDE4D, NLGN1, SEMA3A, YAP1, PDGFC, CELF2, HMGA2, TMSB10, SEMA3C, ROBO2, YBX3, HIVEP2, RCOR1, ZSWIM6, RRM2, INTS6, CMIP, PCDH7, TENM3, CTNNA1, SMURF2, AREG, TEAD4, TMEM41B, ADIPOR2,
ARID1B, TRA2B, DIAPH3, WWOX, ACTG1, ITGB1, MYPN, SNCA, KDM5A, DENND5A, NUP98, EGR1, PPP6R3, EDARADD, PRKCE, DDX5, LOC102724023, RPL3, BRD4, FADS2, TBL1XR1, ANKS1B, FLNA, ZNF638, HDAC9,
HNRNPH1, TNRC18, MARCHF4, TJP1, MED13L, NEGR1, SERTAD2, KIF4A, MSRB3, SFPQ, IGF2BP2, VCL, TEAD1, RTN4, PMEPA1, PSMD11, RIMS2, CNRIP1, RAB5B, MYH9, POLE, LPP, SMC1A, NFAT5, PCBP2,
PRIM2, NFIB, TRAPPC9, FAT1, JMJD1C, FASN, FAM193A, RIMKLB, RPL23, RAB7A, ARID1A, PGGHG, PFN1, ANKRD17, ATP1B3, WNK1, PCM1, NABP1, CSGALNACT1, RACGAP1, EIF5, POTEF, SRSF3, DNAH14, ZFAND3

Decreased expression (100):
VIM, GAPDH, PTMA, ANXA1, EHBP1, ERRFI1, SLC2A3, HSP90B1, HSPD1, ENO1, TMEM123, CLDN1, S100A6, PTGES3, HSPA5, ALDH1A1, ASPH, RPS6, AHNAK, SLC38A1, SERPINB2, PABPC1, RPS27A, RPS8, ACTR2,
MYL12A, HSP90AB1, RPLP1, LDHA, TAX1BP1, BIRC6, WDR45B, RAD21, KPNB1, VDAC1, KIF5B, SEPTIN7, NPM1, ERO1A, KDM3A, PGK1, DKK1, HMGA1, TM4SF1, HSPB1, NDUFV2, RPLP0, CCT4, P4HA1, MMP12,
RAB1A, ZNF292, CANX, USP53, RPS16, RPL34, YBX1, BIRC3, RPS20, DSPP, LMAN1, SF3B2, RSL1D1, RPL35A, PLEKHA5, TPM4, RPS13, EIF2AK1, FTL, H1-0, RHOA, PDIA3, ZBTB20, PCNP, PHLDA1,
YWHAZ, RPL19, EIF1, PJA2, CAVIN1, RPL39, ZFR, STARD4, RAI14, FXR1, ANXA2, HNRNPU, COPB1, ANKIB1, SERBP1, CXADR, RPS24, PPP2R2A, NAMPT, YWHAE, NUFIP2, CCT8, TAF1D, HIP1, CCT5
